# Tazobactam

Organism: Homo sapiens
Source: Enrichr library LINCS L1000 Chem Pert Consensus Sigs
Set type: genes differentially expressed after treatment with a drug or compound
Resource: https://maayanlab.cloud/sigcom-lincs/#/Download

Up-regulated or higher (246):
ABCG1, ABHD6, ACACA, ACIN1, ADAR, ADARB1, ADGRE2, ADGRE5, AGAP1, AHNAK2, AMDHD2, ANGPT2, ANKRD17, APOD, AQP3, ARPP19, ATAD2, BCHE, BMS1, BOP1, C2CD5, CANT1, CAP2, CASP2, CCL13,
CCL18, CCL2, CCL8, CCNB1, CCNF, CCT3, CD14, CD163, CD209, CD320, CDA, CDC20, CDC25A, CDC25B, CDC45, CDK2AP1, CENPF, CHD3, CHERP, CHN1, CHRDL1, CHTOP, CLIC5, CLOCK, CLPX,
CNOT4, COCH, COL5A2, COLEC12, CP, CRK, CTDSPL, CTPS1, CUL1, CXCL10, CXCL11, CXCL9, DCBLD2, DCLK1, DDX39A, DEGS1, DGCR2, DHX30, DKC1, DLC1, DNAJA1, DNM1L, DNMT1, DOCK4, DOCK9,
DUS1L, DUSP7, EHMT2, EIF1AY, EIF3B, F13A1, FADS2, FASN, FCGR3B, FEN1, FGL2, FKBP11, FLRT2, FOXM1, FZD2, GATA2, GBP2, GIMAP4, GIMAP6, GNAS, GPR88, GPRC5A, GRIA2, GSPT1, GTSE1,
GUCY1A1, HMGB1, HNRNPA2B1, HOXC10, HPGD, HSPA8, HSPH1, IDE, IFI44L, IFIT1, IL13RA2, IL18, INHBB, INPP5A, ITM2A, ITPK1, JCHAIN, JMJD6, KANK2, KDM5D, KIF20A, KIF2A, KLK10, KMO, KPNA2,
LAMB1, LAMB2, LARS2, LIF, LRBA, LRIG1, LRRFIP1, LUC7L3, LY6E, MAF, MAP3K4, MAP7, MAP7D1, MAT2A, MBOAT7, MCM10, MCM3, MCM7, MELK, MET, MPRIP, MRPS2, MSX1, MTRR, MYO10,
NAA15, NARS2, NDUFS2, NELL2, NOP56, NUP205, NVL, NXN, OAS1, OAS2, OAS3, OLFML2B, OSBPL10, OXA1L, P4HTM, PARP12, PDE10A, PFKP, PLAAT3, PLK2, PMP22, PNMA8A, PNN, PPL, PPP1R1A,
PRAME, PRC1, PRKCB, PRPF8, PTGDS, PUF60, PXN, RAMP1, RBM10, RBM14, RBM26, RBM6, RBPJ, RDX, REEP1, RERE, RNF34, RPRD2, RPS4Y1, RPS6KA5, SCGB1D2, SCGB2A2, SEC14L1, SEMA4D, SERPING1,
SIGLEC1, SIRT3, SKP2, SLC20A1, SLC29A1, SLC35F2, SLCO4A1, SLIT2, SLPI, SMAD1, SMARCC2, SNRNP70, SOX11, SPON1, SSRP1, STAB1, STAP2, STIP1, SYNM, TACC3, TBCD, TBL1X, TCF4, TGFBI, TGM2,
THOC2, TM4SF1, TNFSF10, TPSAB1, TPSB2, TPX2, TRAPPC3, TRIP13, TUBG1, TXLNA, TYMS, UBAP2L, UCK2, USP18, USP47, USP7, VSIG4, WIZ, ZBTB35, ZFHX4, ZWILCH

Down-regulated or lower (239):
ACTA2, ACVR1, ADD3, ADH1C, ADH5, ADIRF, AK4, AKT3, ALCAM, ANXA1, AOX1, APOC2, ARHGEF28, ARL14, ARMCX1, ATF3, ATP11B, ATP6V1G1, ATRAID, BCL2A1, BDH2, BEX1, BHLHE41, BMP2, BTG1,
BTG2, CA2, CAMK2N1, CAPG, CCK, CCL20, CCNB1IP1, CCNC, CCNG1, CD52, CDC42, CDH1, CDH2, CDH3, CDK14, CDKN1A, CEMIP, CES1, CES2, CETN2, CHIT1, CIAO2B, CITED2, CLDN10, CLU,
CNN2, COLEC11, COQ8A, CRABP1, CRYAB, CST3, CSTA, CXCL2, CXCL6, CXCL8, CYBA, DAP, DAZAP2, DDIT4, DEFB1, DHRS2, DLK1, DNAJB9, DOK5, DYNLRB1, EAF2, EDEM1, EIF5A, EOGT, EPHX1,
EREG, F3, FAIM, FBP1, FCGBP, FGGY, FLRT3, FSCN1, FXYD3, FZD6, GAA, GABRP, GAPDH, GATM, GBE1, GLIPR1, GM2A, GNG4, GOLGA5, GOLT1B, GPR137B, GPX2, GPX4, GSTP1, GSTT1,
GTPBP8, GYPC, HBB, HSPB1, ICAM2, ID1, ID4, IFITM1, IFT20, IFT52, IGFBP2, IL1A, IL2RG, JAG1, KCNJ16, KLHDC8A, KRAS, KRT15, KRT19, KRT23, LAPTM4A, LBH, LCN2, LEFTY1, LGALS1,
LGALS3, LGMN, LRP2, LTBP1, LY75, LY96, LYN, LYZ, MAFF, MAGED2, MAGEH1, MAL, MAP1LC3B, MARCKS, MDK, MGST3, MMP1, MSMB, MT1E, MT1F, MT1G, MT1H, MT1HL1, MT1X, NANS,
NDFIP1, NDRG1, NDRG2, NDUFB5, NEBL, NEFH, NINJ1, NPC2, NQO1, NRIP3, NXT1, OLFM4, P3H2, PAH, PDZK1, PHLDA1, PITPNC1, PLAC8, PMAIP1, POLE3, PPDPF, PPP1R3C, PROM1, PRPF4, PSAP,
PTGER4, PTPRK, PTX3, RASGRP1, RBP1, RBP4, RCAN1, RHOB, RHOBTB1, RNASET2, RNF128, RPL36, RPS27L, S100P, SAT1, SDC4, SEC61G, SELENOW, SERPINA1, SERPINA3, SERPINB2, SERPINE2, SESN1, SF3B5, SLC2A10,
SLC35A3, SLC39A8, SLC4A4, SNAP25, SPP1, SPRR3, SPRY2, SRGN, STAR, STMN2, TACSTD2, TF, TFF1, TGIF1, THBD, THBS1, TM2D1, TMEM14B, TMEM230, TMT1A, TNFAIP3, TNFRSF11B, TNKS2, TP53, TRIM22,
TSPAN5, TXNDC9, UCHL1, USP14, UXT, VAV3, VSNL1, WFDC2, YIPF6, YPEL5, ZDHHC4, ZFP36, ZIC1, ZNHIT3
